# clioquinol-6461

Organism: Homo sapiens
Source: Harmonizome dataset CMAP Signatures of Differentially Expressed Genes for Small Molecules
Set type: small molecule perturbation
Association: gene-small molecule associations by differential expression of gene following small molecule perturbation
Measurement: gene expression by microarray

Increased expression (97):
- FFAR2 (free fatty acid receptor 2)
- CHRNA6 (cholinergic receptor nicotinic alpha 6 subunit)
- MT1F (metallothionein 1F)
- KRIT1 (KRIT1 ankyrin repeat containing)
- KCNH2 (potassium voltage-gated channel subfamily H member 2)
- CABP1 (calcium binding protein 1)
- SEMA6D (semaphorin 6D)
- SLC4A4 (solute carrier family 4 member 4)
- C1orf54 (chromosome 1 open reading frame 54)
- CYP1B1 (cytochrome P450 family 1 subfamily B member 1)
- ADGRB3 (adhesion G protein-coupled receptor B3)
- QSER1 (glutamine and serine rich 1)
- MECOM (MDS1 and EVI1 complex locus)
- SEMA3F (semaphorin 3F)
- MT1HL1 (metallothionein 1H like 1)
- ZNF536 (zinc finger protein 536)
- CCNG2 (cyclin G2)
- PLCB1 (phospholipase C beta 1)
- EMX1 (empty spiracles homeobox 1)
- NDRG2 (NDRG family member 2)
- PPP1R37 (protein phosphatase 1 regulatory subunit 37)
- TMEM53 (transmembrane protein 53)
- CFAP69 (cilia and flagella associated protein 69)
- DPYS (dihydropyrimidinase)
- NLE1 (notchless homolog 1)
- DGCR2 (DiGeorge syndrome critical region gene 2)
- SGCE (sarcoglycan epsilon)
- WSCD1 (WSC domain sialate O sulfotransferase 1)
- PDPN (podoplanin)
- PLCL2 (phospholipase C like 2)
- SCN2B (sodium voltage-gated channel beta subunit 2)
- PDGFB (platelet derived growth factor subunit B)
- ABCB6 (ATP binding cassette subfamily B member 6 (LAN blood group))
- ALDH1B1 (aldehyde dehydrogenase 1 family member B1)
- BCO1 (beta-carotene oxygenase 1)
- SLC66A1 (solute carrier family 66 member 1)
- ZMAT4 (zinc finger matrin-type 4)
- SLC16A3 (solute carrier family 16 member 3)
- RNF122 (ring finger protein 122)
- CYP1A1 (cytochrome P450 family 1 subfamily A member 1)
- DICER1 (dicer 1, ribonuclease III)
- FOXG1 (forkhead box G1)
- INHBA (inhibin subunit beta A)
- L3MBTL1 (L3MBTL histone methyl-lysine binding protein 1)
- HLF (HLF transcription factor, PAR bZIP family member)
- KANK1 (KN motif and ankyrin repeat domains 1)
- MT2A (metallothionein 2A)
- ITGB4 (integrin subunit beta 4)
- MT1E (metallothionein 1E)
- FGD1 (FYVE, RhoGEF and PH domain containing 1)
- CDKN2A (cyclin dependent kinase inhibitor 2A)
- UBE2B (ubiquitin conjugating enzyme E2 B)
- DYNC1LI2 (dynein cytoplasmic 1 light intermediate chain 2)
- ZFP36L2 (ZFP36 like 2 zinc finger CCCH-type)
- CASP1 (caspase 1)
- CPED1 (cadherin like and PC-esterase domain containing 1)
- GLRA3 (glycine receptor alpha 3)
- ZNF137P (zinc finger protein 137, pseudogene)
- ULBP2 (UL16 binding protein 2)
- DIO2 (iodothyronine deiodinase 2)
- COL8A1 (collagen type VIII alpha 1 chain)
- TNK2 (tyrosine kinase non receptor 2)
- EXOSC1 (exosome component 1)
- VIPR1 (vasoactive intestinal peptide receptor 1)
- STK17B (serine/threonine kinase 17b)
- ZNF614 (zinc finger protein 614)
- BMP1 (bone morphogenetic protein 1)
- DNASE1L3 (deoxyribonuclease 1L3)
- ESR1 (estrogen receptor 1)
- AMPD3 (adenosine monophosphate deaminase 3)
- UTP25 (UTP25 small subunit processome component)
- HNF4A (hepatocyte nuclear factor 4 alpha)
- LOC100129648
- SOS1 (SOS Ras/Rac guanine nucleotide exchange factor 1)
- TREX1 (three prime repair exonuclease 1)
- GCGR (glucagon receptor)
- MT1G (metallothionein 1G)
- TNFSF4 (TNF superfamily member 4)
- ZNF750 (zinc finger protein 750)
- MT1H (metallothionein 1H)
- MT1X (metallothionein 1X)
- GPR157 (G protein-coupled receptor 157)
- LIMK1 (LIM domain kinase 1)
- MAL (mal, T cell differentiation protein (MAL blood group))
- HAO2 (hydroxyacid oxidase 2)
- TDRD12 (tudor domain containing 12)
- HDAC7 (histone deacetylase 7)
- MFAP5 (microfibril associated protein 5)
- POU4F2 (POU class 4 homeobox 2)
- SCAPER (S-phase cyclin A associated protein in the ER)
- PDE6B (phosphodiesterase 6B)
- CMAHP (cytidine monophospho-N-acetylneuraminic acid hydroxylase, pseudogene)
- POFUT1 (protein O-fucosyltransferase 1)
- P2RY13 (purinergic receptor P2Y13)
- IL1RN (interleukin 1 receptor antagonist)
- EFS (embryonal Fyn-associated substrate)
- TAPBP (TAP binding protein)

Decreased expression (99):
UBQLN4 TTBK2 ADAM15 INO80D GABPA USP27X AFAP1 ITPRID2 RTL10 HOXB2 TTC33 NPY5R MAP3K14 C5AR2 OR7E47P SCML2 ZNF212 CYP26A1 IL12RB1 C1orf159 RPS17P5 OXTR KLHL21 VASH1 TOM1
AFF4 GPATCH3 ZNF324 CYP2J2 ZNF189 TCHH H1-5 SLC12A9 MBIP PAIP2B B3GNT2 STON1 TWF2 EIF2S3 PMCHL1 LRP3 PANX1 CPAP XPNPEP3 TRIP10 CFD PCDHA9 OPRPN RNF19A GLS2
VPS50 DNAJC28 FAAP24 DNM1 ZNF654 LIME1 SIRAL2 LOC729164 SECTM1 CEBPZ OPA3 MC1R NACA2 SEC61A2 AHCTF1 HTR1E RPL23AP32 ZNF204P ALG12 GNL3LP1 SLC20A2 GPRASP3 EFNA3 SNIP1 FRK
HSPA1L STARD5 PPP4R3B SUSD6 CENPT NUP62CL HOXC5 PACS1 CYP2R1 ENTPD7 ALOX15 DDX6 GID4 KLK5 AFG3L2 AP4M1 SFRP5 OR7E156P RAB3A MCTP1 VEGFB TMEM183A SIGLEC15 GBP2
